# 3d INAH

Organism: Rattus norvegicus
Source: Enrichr library TG GATES 2020
Set type: genes differentially expressed in rat or human cells and tissues after a compound
Resource: https://toxico.nibiohn.go.jp/english/

Genes (54):
Abtb3 Akr1c1 Akr7a3 Aldh1a7 Apln Arl6 Arpc4 Cebpz Cidea Cmc1 Cpb1 Cxcl9 Cyp1a1 Cyp1a2 Cyp2j4 Cyp3a18 Eif3a Elavl1 Elovl6 Fabp4 Fam151b Fzd4 Gars1 Giot1 Gpam
Gpcpd1 Gpm6a Gsta3 Hnrnpa2b1 Ifrd1 Inhba LOC100912151 Lrpprc Mbnl3 Me1 Mef2d Mfhas1 Mfsd2a Nfe2 Orm1 Pabpn1 Plxnb1 Pptc7 Prpf4b Rdx Reep6 Rgs16 Slc25a25 Slc38a2 Ss18
Tmem161b Trim36 Tstd3 Wfdc21
